Organism: Homo sapiens
Source: Harmonizome dataset Carcinogenome Chemical Perturbation Carcinogenicity Signatures
Set type: small molecule perturbation
Association: gene-small molecule perturbation associations by differential expression of gene following small molecule perturbation
Measurement: gene expression by L1000 assay

Increased expression (45):
- AMDHD2 (amidohydrolase domain containing 2)
- OXSR1 (oxidative stress responsive kinase 1)
- SPAG4 (sperm associated antigen 4)
- MOK (MOK protein kinase)
- CXCL2 (C-X-C motif chemokine ligand 2)
- NUDT9 (nudix hydrolase 9)
- ACAA1 (acetyl-CoA acyltransferase 1)
- IGHMBP2 (immunoglobulin mu DNA binding protein 2)
- SLC25A13 (solute carrier family 25 member 13)
- TBX2 (T-box transcription factor 2)
- GNB1L (G protein subunit beta 1 like)
- DENND2D (DENN domain containing 2D)
- MORN1 (MORN repeat containing 1)
- KCNQ4 (potassium voltage-gated channel subfamily Q member 4)
- MATN4 (matrilin 4)
- GRM4 (glutamate metabotropic receptor 4)
- CLDN9 (claudin 9)
- CYP2W1 (cytochrome P450 family 2 subfamily W member 1)
- PNMA3 (PNMA family member 3)
- SSTR5 (somatostatin receptor 5)
- MYH13 (myosin heavy chain 13)
- RSPH6A (radial spoke head 6 homolog A)
- CATSPERH (catsper channel auxiliary subunit eta)
- PDCD1 (programmed cell death 1)
- SPTBN2 (spectrin beta, non-erythrocytic 2)
- TRPV4 (transient receptor potential cation channel subfamily V member 4)
- CLSTN3 (calsyntenin 3)
- TUT1 (terminal uridylyl transferase 1, U6 snRNA-specific)
- LCN1 (lipocalin 1)
- PLEKHJ1 (pleckstrin homology domain containing J1)
- DUX4 (double homeobox 4)
- ADGRB1 (adhesion G protein-coupled receptor B1)
- ENTPD2 (ectonucleoside triphosphate diphosphohydrolase 2)
- SCT (secretin)
- POMT2 (protein O-mannosyltransferase 2)
- CDCA3 (cell division cycle associated 3)
- EMC10 (ER membrane protein complex subunit 10)
- SLC6A11 (solute carrier family 6 member 11)
- HAND2 (heart and neural crest derivatives expressed 2)
- CGB8 (chorionic gonadotropin subunit beta 8)
- TLE6 (TLE family member 6, subcortical maternal complex member)
- PSPN (persephin)
- KRT3 (keratin 3)
- ZNF205 (zinc finger protein 205)
- GNRH2 (gonadotropin releasing hormone 2)

Decreased expression (11):
- PUF60 (poly(U) binding splicing factor 60)
- AKR7A2 (aldo-keto reductase family 7 member A2)
- DYNLT3 (dynein light chain Tctex-type 3)
- COTL1 (coactosin like F-actin binding protein 1)
- HOXA5 (homeobox A5)
- AKR7A3 (aldo-keto reductase family 7 member A3)
- PCCB (propionyl-CoA carboxylase subunit beta)
- ALDH7A1 (aldehyde dehydrogenase 7 family member A1)
- GID8 (GID complex subunit 8 homolog)
- PLAGL1 (PLAG1 like zinc finger 1)
- TRPS1 (transcriptional repressor GATA binding 1)

Gene list: CRCGN017_MCF10A.TP53.M_24H:L18
ethyl methanesulfonate 11.26 um perturbation at 24 h in MCF10A.TP53.M (Carcinogenome)
